Organism: Homo sapiens
Source: Enrichr library TF Perturbations Followed by Expression
Set type: genes differentially expressed after knockdown, knockout, mutation or overexpression of the named gene
Resource: http://www.ncbi.nlm.nih.gov/geo/

Up-regulated or higher (383):
RSL24D1 IGFBP3 PLEC TPM1 ADAM9 MT-ND2 G3BP2 SLC7A2 MT-ND1 ECE1 CDK2AP1 SSR1 THBS1 NPM1 EIF6 RALA RPL8 SEC14L1 ALCAM HSPD1 CD93 FAM120A POFUT1 FSCN1 FBN1
CAPN2 PALM2AKAP2 HNRNPA3 NGRN NES PDS5A ITGAV TAGLN GNS CYCS RPS24 MET B2M CD9 TIPE3 SRRM2 COL4A2 GNG12 PYGL SLFN5 RPL27 ARHGEF12 ANO6 SACS DICER1
COTL1 RPL6 SGK1 IPO7 YWHAG PDIA6 ANXA5 ARL6IP1 BPNT2 HSPA5 FAM168B ERRFI1 MICAL2 SERPINH1 DDAH1 GLO1 ATP1A1 PRDX3 ANXA6 JPT1 TRIO PALLD CXCL8 ABCE1 RPL26
AKT3 EIF5B RPL9P8 NUCLEOLIN RPS17 CCT7 AKAP12 TM9SF3 MCL1 TNRC6A FLNA FURIN CLIC4 EIF4EBP2 S100A6 LMAN1 SELENOT SPARC MAOA DDX21 FILIP1L ELOA RSU1 PXDN PLS3
ETS1 GLIPR1 RCC2 FLNC MYADM PICALM CAV2 YTHDF3 TOP1 ITGA4 LPP PDLIM5 TOMM20 MARCKS EEF1B2 NT5E CALR RPS8 BZW1 MAP1B LGALS1 MMP1 HMGA2 ARHGDIB LAMP2
YWHAB EPRS1 JAK1 ATP1B3 LIPG BIRC2 RPS27A HSPA8 CCT2 RPL19 MT-ND4 LRRC59 PTK2 ATP1B1 RPL4 INSIG1 HNRNPA1 CSDE1 GNB4 CCNG1 RPL3P4 HOMER2 MORF4L1 NRAS HHIP
FTH1 EIF3B CD99 TNPO1 CALD1 PRRC2A P4HB MPRIP TLN1 PVR HECTD1 DPY19L1 PCSK7 MYO10 TPT1 RB1CC1 YBX1 TPM4 GSTO1 PTMA ATP13A3 CCNA1 MYL12B CEP170 SEL1L
EIF4A1 ATP5F1B FLT1 ARPC2 ESM1 EIF1AX WDR1 EIF4G1 GJA1 PFN1 ANKRD52 RPS18 STC2 TGOLN2 SLC4A7 SLC22A5 TMEM123 S100A10 ITGA5 MTDH TRIP12 SPCS3 TNS1 MBNL1 RPL36
LRPPRC TPM2 AIDA SSR2 NAMPT RAP1B CCND1 IL13RA1 IQGAP1 SHC1 MGP SNAP23 ELOVL5 RPL5 TMBIM6 MSRB3 TMED5 NUS1 ACTR2 ITSN1 DFFA COL8A1 ACTR3 HSP90AA1 VCL
KTN1 DHCR24 MAN2A1 CCT4 RPS23 TUBB3 SON PTPN1 KPNB1 LYPLA1 CRIM1 ENC1 PPP1CC DDI2 FNDC3A CDC50A ADGRL4 TGFBI MAPRE1 ARPP19 CAP1 CDC42BPB PSMD2 SSR3 PRSS23
CDV3 HNRNPC ADIPOR2 ITPRID2 PTPN11 VDAC1 TMEM43 SQSTM1 GRB10 DPYSL3 HMGB1 CFL1 TFRC LUZP1 SLC7A11 ACSL4 IPO5 MYL9 ACTB S100A11 RPS3A UBE2D3 MYL6 RPL35 VAMP3
MMP2 TRIM44 CDH2 FZD4 CDH13 NARS1 IL6ST HSPA4 MTMR2 SEPTIN10 CD81 CDK6 CNN2 ANXA1 ATP5F1A FRMD6 UBC SEPTIN7 TGFBR2 PAPSS2 YWHAZ HBEGF LARP1 SEPTIN6 TCEA1P2
ISY1-RAB43 MALL CDC42 NAP1L1 PXMP2 RPL12 GBE1 MYL12A AMD1 ITGB5 CAPZA1 TAGLN2 GSPT1 MYO5A MAP1LC3B ITGB1 TXNRD1 MTPN NQO1 MSN NEK7 RTN4 HSPB1 CCT5 PPIB
UHMK1 ARPC5 FN1 YWHAH MT-CO3 CLTC HSP90B1 RPL21 DSTN NEDD9 SRPRA CALU ITGA2 RPL35A NRCAM RPL11 RPS6 RPL39 FARP2 H3-3A CCT6A SERBP1 GARS1 COL4A1 RPS7
TTC3 F2R MLEC SPTLC2 MCFD2 TLR4 TFPI2 ACLY RPL27A PRDX1 FBLN5 RPL9 JAG1 IL33R ACTG1 HMGN1 TARS1 PEG10 TUBA1C TUBB4B EIF5 TMED10 LIMA1 RBM25 VASP
STT3B RHOA RAB7A CANX CD44 PANK3 PGM2L1 FERMT2

Down-regulated or lower (217):
ABL1, ACKR3, ACTN4, ACVRL1, ADAM15, ADAMTS18, ADGRG1, AEN, AKT1, ALDOA, AMOTL2, APLN, APLP2, APP, ARF4, BCAR1, BCL6B, BGN, BLTP2, BMP6, BMX, BNIP3, BSG, CALCRL, CALM2,
CAPRIN1, CAV1, CAVIN1, CAVIN2, CCDC50, CCL2, CCN1, CCN2, CD151, CDC37, CDC42EP1, CDH5, CERK, CKAP4, CLEC14A, CLU, COL12A1, COL5A1, COL5A2, CORO1C, CRIP2, CSRP1, CTBP2, CTNNB1, DAG1,
DCHS1, DCTN1, DLEC1, DST, DUSP6, DYNC1H1, EEF1A1, EEF2, EFEMP1, EGFL7, EHD2, EHD4, EIF4B, EIF4G2, ELK3, ENG, ENO1, EPB41L3, EPHA2, EPHB4, ERG, ESYT1, EXT1, FADS3, FAM107B,
FAM43A, FHL2, FKBP1A, FLI1, FLNB, FMNL3, GAPDH, GNAI2, GNAS, GRN, GUCD1, HDLBP, HEG1, HMGA1, HNRNPA2B1, HNRNPL, HSP90AB1, HSPA9, HSPG2, HUWE1, HYI, ICAM2, IFITM2, IFITM3, IGF2BP3,
IPO9, KRT7, LAMB1, LAMC1, LDHA, LOX, LTBP2, MACF1, MAGED1, MAGED2, MARS1, MCAM, MGLL, MMRN1, MT-CO1, MT-CO2, MT-CYB, MT-ND5, MT-ND6, MT2A, MTA2, NBL1, NETO2, NNMT, NOL4L,
NONO, NUMA1, OS9, P4HA1, PABPC1, PAK2, PCBP2, PCDH10, PDIA3, PDIA4, PEAR1, PECAM1, PGAM4, PGF, PKM, PLOD2, PLOD3, PLXNA2, PLXND1, PPP3CA, PRRC2C, PTGFRN, PTPRF, RACK1, RAI14,
RBFOX2, RBM3, RGS5, RHOB, RHOC, RNF6, ROBO4, RPL13A, RPL15, RPL18, RPL18A, RPL23A, RPL28, RPL3, RPLP0, RPS11, RPS15, RPS19, RPS2, RPS28, RPS4X, RPS5, RPS9, RRM2, SEC23A,
SELENON, SEMA3F, SEMA6B, SERPINE1, SET, SH2B3, SHANK3, SLC25A6, SLC29A1, SLC2A1, SLC7A1, SOX7, STAB1, STT3A, STX12, SULT1B1, SYNPO, SYT11, TENM3, TFDP1, TGM2, TM4SF1, TMSB4X, TNFRSF10B, TP53,
TPI1, TSC22D4, TSPAN18, UBA52, UBB, UBE2G2, UGCG, UNC119B, USP22, VCP, VIM, VWF, WARS1, XRCC5, YBX3, ZC3H7B, ZNF598

Gene list: EZH2 SIRNA HUVEC HUMAN GSE87534 RNASEQ
Study: GSE87534
